# 44'-Methylenedianiline-81 mg/kg in Corn Oil-Rat-Kidney-1d

Organism: Rattus norvegicus
Source: Enrichr library DrugMatrix
Set type: genes differentially expressed in rat or human cells and tissues after a compound
Resource: https://ntp.niehs.nih.gov/drugmatrix/

Up-regulated or higher (257):
Abcb10 Abcc1 Abcc4 Abi1 Acp2 Acsl1 Adap2 Add3 Adipor2 Adora3 Agtrap Ahdc1 Akr7a3 Alcam Anp32a Arhgef12 Asic3 Atp2b1 Atp5f1a Atrx Avpr2 Baat Bach1 Banf1 Bcr
Bend5 Bmp1 Bmpr1a Bmpr2 Brd2 Ca2 Camk2g Camk2n1 Capn15 Casr Cavin1 Cblb Ccdc86 Ccnt2 Cd47 Cdc42 Cdc50a Cdk19 Cdkn1c Chd7 Chst2 Cideb Cipc Cisd2 Cldnd1
Clic2 Clp1 Copz1 Cpd Cpne3 Creg1 Csde1 Ctsl Cul3 Cxxc5 Cyp26b1 Cyp51 Dcn Ddx24 Ddx6 Desi2 Dgkg Dkc1 Dnajb9 Dnajc3 Dnttip2 Dyrk2 Ednrb Eif3a Enpep
Eps8 Erg Erlec1 Espn Etv5 F5 Fam133b Foxa3 Fst Fth1 Fyttd1 Galm Galnt2 Gda Glod5 Glul Gpatch8 Gpr21 Gsk3b Gsta2 Hibadh Hip1 Hmga2 Hrg Hspa5
Id4 Igfbp5 Ikzf5 Il6st Inhbe Ints13 Ipmk Irf2bpl Itm2c Jmjd1c Kdm5b Klf4 Klf6 Klf7 Klf9 Kmt5a Lamp2 Lman1 Loxl2 Lrp6 Maf Magt1 Man2a1 Map3k12 Mau2
Mecom Med1 Med19 Mef2a Mgat3 Mllt3 Mmp2 Mpp1 Mrpl18 Mrpl43 Mrpl45 Mrps7 Msi2 Msl2 Mtdh Mterf4 Mtmr9 Mxd4 Mycbp2 Myo9b Nap1l1 Nf1 Nfib Nlgn2 Npm1
Nptxr Nr2f2 Nsa2 Nsmaf Nt5e Nudc Nup214 Oxr1 P4ha1 Paics Palm2akap2 Pals1 Papola Papolb Pcmtd2 Pdia3 Pdlim5 Pecr Pgap2 Plpp3 Popdc2 Ppargc1a Ppp1r1a Ppp3ca Prelid1
Prlr Psma4 Psma6 Psmd4 Pts Pum1 Pxmp4 Qki Rab8b Rabl6 Rai14 Rassf5 Rbm25l1 Rbms3 Rbsn Rcor1 Rnase4 Rnf166 Rnls Rpp14 Rpp25l Rps17 Rps3a Sars1 Sc5d
Scn4a Secisbp2l Sertad2 Slc22a12 Slc25a30 Slc4a4 Son Spon1 Spop Spp1 Sppl2a Srrm2 Stat3 Stt3b Stx7 Dst Syt17 Tacr1 Tcf4 Tgoln2 Tmed7 Tmed9 Tmem252 Tnpo3 Tob2
Tor1aip1 Trappc5 Trio Tsc22d2 Tsc22d4 Tsn Ttc9c Tubb4b Txnip Ube2b Ube2g1 Ube2r2 Ugp2 Umod Uqcrh Use1 Usf2 Usp2 Usp7 Utp3 Uty Vapb Vps51 Wbp1l Wdfy1
Wdr37 Ybx1 Yme1l1 Zbtb7a Zdhhc20 Zfp36l1 Zfp462

Down-regulated or lower (343):
Aadat, Abca2, Abhd14b, Acadm, Acox1, Acsm2, Acss2, Acy1, Adi1, Adss2, Agrn, Agxt2, Ahcy, Akr1a1, Aldh6a1, Anapc5, Anpep, Anxa5, Ap2m1, Apoe, Araf, Arf4, Arid2, Aspg, Atp1b1,
Atp5f1d, Atp5mc1, Atp5mc2, Atp5mc3, Atp5pb, Atp5po, Atp6ap2, Atrnl1, Bkgd, Bola3, Bri3, Bsg, Btbd1, Btbd2, Btf3, C18h18orf32, C5h1orf210, Calm2, Calm3, Calml4, Cd63, Cd74, Cdo1, Cela1, Ces1c,
Cib1, Cisd1, Cltc, Cltrn, Cmbl, Cmpk1, Cndp1, Cnpy3, Coa5, Col4a5, Comt, Copa, Copb2, Cops9, Cotl1, Cox5a, Cox7a2l, Cox7b, Cpeb4, Crtap, Crym, Cryz, Csrp1, Cstb, Ctbp1,
Ctdsp1, Ctsh, Cuta, Cxcl12, Cycs, Cyp4a8, Dao, Dcxr, Defb1, Degs1, Dek, Dhtkd1, Dio1, Dmgdh, Dnpep, Dpp4, Dram2, Dstn, Dusp11, Dusp3, Dusp7, Eci3, Eif4a1, Eif4g2, Entpd4,
Epcam, Esd, Ethe1, Etnk1, Ezr, Fads1, Fbln5, Fbp1, Flna, Fmo1, Fmo3, Folr1, Fuom, Furin, Fxyd2, G6pc1, Gabarap, Galnt11, Gamt, Gatm, Gclc, Gdi2, Glb1, Glmp, Gnb1,
Gpx3, Grhpr, Grn, Grpel1, Gsta3, Gstp1, Gstt3, Gucy1b2, Haao, Hacl1, Hadhb, Hao2, Hbs1l, Hcfc1r1, Higd2a, Hnmt, Hoga1, Hpn, Hsbp1, Hsd11b2, Hspe1, Iah1, Idh3g, Igsf11, Ivns1abp,
Kgd4, Khk, Kiaa1191, Kifc1, Pnp, Krt7, Lactb2, Lamp1, Lamtor1, Larp4b, Ldha, Ldhal1, Ldhb, Ldhd, LOC100910973, LOC103690178, LOC685548, Lrp2, Lrpap1, Ltbp4, Maf1, Marchf6, Mat2b, Mbd3, Mccc1,
Mcee, Mdh2, Mesd, Micos10, Mif, Mpc1, Mpst, Mrfap1, Mrpl15, Mrpl17, Mrpl53, Mrps16, Mrps23, Mrps24, Mrps25, Mrps33, Msrb1, Mtch2, Myh9, Nap1l4, Nat8f3, Ndrg1, Ndufa3, Ndufa5, Ndufb10,
Ndufb5, Ndufb8, Ndufs7, Nedd4, Nedd8, Nherf1, Nipsnap1, Nit1, Nit2, Nme2, Nnt, Npc2, Nrep, Odc1, Oplah, Osgin1, Oxa1l, P4hb, Pabir1, Pah, Papss1, Pbld1, Pccb, Pck1, Pfdn1,
Pgam1, Pgap6, Pgk1, Pkig, Plac8, Plbd2, Plekhb2, Pllp, Pnrc2, Ppp1ca, Ppp1cc, Ppp2ca, Ppp2r1b, Prdx1, Prdx2, Prkra, Psme1, Psph, Pttg1ip, Pyroxd2, Rab11a, Rab29, Rack1, Rbm39, Rbp1,
Rbpms2, Retsat, RGD1561181, RGD1564906, Rhoc, Rida, Rnasek, Rnf5, Rpl23, Rpl29, Rpl39, Rps10, Rps11, Rps15, Rps19, Rps6, Rps8, RT1-Da, Rufy3, Samm50, Sar1b, Scamp2, Scoc, Sdcbp, Sdhb,
Sdhd, Selenof, Selenop, Sephs2, Septin4, Serf2, Serp1, Sf3b2, Sft2d1, Sgta, Slc19a1, Slc22a1, Slc22a18, Slc22a2, Slc25a10, Slc25a3, Slc25a45, Slc27a2, Slc37a4, Slc3a1, Slc48a1, Slc6a18, Slco1a1, Smad5, Smim7,
Smpd1, Snw1, Snx3, Snx6, Sod1, Sostdc1, Sparc, Sptbn1, Srsf11, Srsf5, Ssna1, Stard7, Stmn1, Stmp1, Sumo3, Tagln2, Taldo1, Tarbp2, Tbca, Tbce, Tff3, Thnsl2, Tln1, Tmem14c, Tmem256,
Tmlhe, Tomm22, Tpcn1, Tpm4, Tprg1l, Trappc1, Trim28, Tsc22d1, Tspan3, Tst, Tuba1b, Txn1, Uqcrc2, Vdac2, Vps25, Vps29, Wbp2, Zeb1
